KIT
Homo sapiens, Harmonizome dataset CM4AI KOLF21J CRISPRi Gene Perturbation Atlas

v-kit Hardy-Zuckerman 4 feline sarcoma viral oncogene homolog. This gene encodes the human homolog of the proto-oncogene c-kit. C-kit was first identified as the cellular homolog of the feline sarcoma viral oncogene v-kit. This protein is a type 3 transmembrane receptor for MGF (mast cell growth factor, also known as stem cell factor). Mutations in this gene are associated with gastrointestinal stromal tumors, mast cell disease, acute myelogenous lukemia, and piebaldism. Multiple transcript variants encoding different isoforms have been found for this gene. [provided by RefSeq, Jul 2008] (NCBI Entrez Gene Database, 3815)

Set type: gene perturbation
Association: gene-gene perturbation associations by differential expression of gene A following perturbation of gene B
Measurement: gene expression by RNA-seq

Increased expression (239):
CALR3, IGIP, MORC1, CLIP4, COL20A1, ASAH2, LMNTD2, IL18R1, IRGM, SULT2B1, TECRL, DRP2, SMCO3, LIME1, TRPV3, PADI4, PCDHGB1, UPK1B, GPR52, APOA1, LYG2, NIM1K, IFITM10, ARL13A, AKR1C2,
CSMD3, CASP4, WDR87, TM4SF4, CELF6, PAX8, MUC5B, PLIN4, NDST4, ADRB2, SLC25A41, SIRPB1, ADH1A, TRIM74, GALR2, MYL7, TPPP, KCNU1, RTP3, LRG1, FGF6, FGF9, RNASE9, SLC39A12, BMP3,
AVP, UNC45B, OR1L6, MS4A15, LRRC10B, FAM229A, FAM89A, ACVRL1, GMNC, NAA11, SFTPB, SMIM39, GIPC3, HAO2, GBP2, UNC93A, CXCL13, FMO3, ANO3, PROZ, UGT2B4, ANGPTL8, STYXL2, MISP3, HTD2,
SPATA31F3, C19orf85, H4C14, GSG1L2, TMEM225B, ATP5MGL, DUSP29, PLPP4, SMIM38, SMIM41, GATA6, PRDM6, CSAG3, AKR1D1, NXPE1, CCDC13, RHOXF2, ACTL8, ZNF436, ATP13A4, USH1G, GPR75, SIX3, GOLGA7B, DMBX1,
IL4, CNTN5, BEST1, ARMC12, C7, CNTFR, OR2L8, OR2L5, HSPB6, GDF10, ADGRG1, CST11, TTBK1, SLC7A9, TBC1D10C, ADAM2, HMGCS2, APOC2, CYS1, ENTPD2, NUPR1, SEC14L3, CASQ1, KLHL6, APOH,
CCL25, IFNL4, GAGE10, OR56A4, LCT, AMIGO1, CSTA, CST7, DHH, SST, DDI1, LRRN4, TEX29, ZPBP, NPM2, GOLGA8N, GOLGA8O, GOLGA8R, UPK1A, LGALS14, PFN4, ZNF843, FSHR, ART1, ZC3H12D,
TPPP3, CRHBP, OTOP2, CTSW, CA5A, CRTAM, PODN, ITLN2, C5AR2, CARD6, MAEL, EPX, DAND5, LRRC74B, MNX1, PPY, SNTN, IFNE, MSANTD1, KCNK15, MYOZ1, KIF19, WFDC13, ALOX5AP, AGR3,
TOPAZ1, DYTN, SHOX, ADAM11, PDE7B, FMN1, FIGNL1, TSSC4, SLC47A2, METAP1, NKRF, PAPOLG, WDR93, RASGRF2, LNX2, ZBTB8A, TSLP, EFEMP2, CNTN2, SGK2, IAPP, DHX40, TMEM39A, ARPC4, SLC66A3,
RMND5B, TXNDC17, ACLY, ZNF585B, AKIRIN1, SLC9A8, TRMT6, GDE1, MAT2A, RPL18A, FAM219B, MZT2A, CLIC1, PPCDC, MAFG, CMTR2, TMEM255A, IQCB1, MGAM, REPIN1, MRS2, FLACC1, CEACAM19, SHC1, ATP6V1G2,
SHC2, INO80, DHX8, FTL, ZNF69, PREP, KCNQ1, PHLDB1, UQCR11, CERS6, RAD1, ZNF536, ZBTB39, DCDC2C

Decreased expression (107):
BHLHE41, EID3, CIMAP2, SNAP25, C12orf42, P2RY11, CATSPERT, PCDHGB4, CCDC158, MAMLD1, CXCR4, HSPA1L, STAB1, STMND1, ABCG4, HSD3B7, MIXL1, SLC16A6, RIMBP2, PCDHB4, LGALS9, GJA5, ACOT12, MUSTN1, ADGRD1,
RASL11A, CD27, USP35, MAOA, MOG, GNGT2, C2orf72, UBE2L5, BHMT, ZDHHC11B, DCDC2B, CNGB3, ETFBKMT, RUNX1T1, IRAK2, TMTC3, ACHE, FAM24B, ELP6, ZNF385B, PPP1R12B, TXNRD1, MTMR1, MYO15A, DEPDC1,
FANCE, PCYT1B, DAG1, ZNF335, PPP2R5B, ZNF222, GTF3C5, PLEKHA1, GRID2IP, GAPDHS, STBD1, SLC22A6, MADCAM1, REXO5, ALPK1, ATP5MC2, LONP1, TMOD4, ZBTB12, HHIPL1, HRC, CHGB, WDR45B, NOVA2, WSCD2,
PTGES2, EDNRA, SP110, ARHGAP32, NUP54, FAF2, CEP76, DGKI, ZBTB24, ANGPTL1, CPLANE1, NDST2, ZNF592, MYO1E, ANO5, PSMD13, CHST9, RSL1D1, FRAS1, C11orf58, BRCA1, AGFG1, C12orf56, MTLN, PDE7A,
CLCN2, TRMO, GRK2, DTX2, FOXL2, SAP30L, NOL11
